CPC003 HA1E 24H-flavokawain b-10.0
Homo sapiens, Enrichr library LINCS L1000 Chem Pert

Set type: genes differentially expressed after treatment with a drug or compound
Resource: https://clue.io/

Up-regulated or higher (55):
- LOC100507009
- CDHR1 (cadherin related family member 1)
- APOA1 (apolipoprotein A1)
- APOB (apolipoprotein B)
- CACFD1 (calcium channel flower domain containing 1)
- FXYD7 (FXYD domain containing ion transport regulator 7)
- CEP104 (centrosomal protein 104)
- AOX1 (aldehyde oxidase 1)
- CA4 (carbonic anhydrase 4)
- PMAIP1 (phorbol-12-myristate-13-acetate-induced protein 1)
- BDH2 (3-hydroxybutyrate dehydrogenase 2)
- HSPA1A (heat shock protein family A (Hsp70) member 1A)
- ERLIN1 (ER lipid raft associated 1)
- KCNMA1 (potassium calcium-activated channel subfamily M alpha 1)
- KRT5 (keratin 5)
- ODR4 (odr-4 GPCR localization factor homolog)
- LETM1 (leucine zipper and EF-hand containing transmembrane protein 1)
- CD93 (CD93 molecule)
- CD81 (CD81 molecule)
- ADSL (adenylosuccinate lyase)
- EP300 (EP300 lysine acetyltransferase)
- HDAC6 (histone deacetylase 6)
- CCND2 (cyclin D2)
- CGGBP1 (CGG triplet repeat binding protein 1)
- SYNGR3 (synaptogyrin 3)
- BCL2L10 (BCL2 like 10)
- PRPF18 (pre-mRNA processing factor 18)
- ESR1 (estrogen receptor 1)
- NPM1 (nucleophosmin 1)
- CEP97 (centrosomal protein 97)
- EED (embryonic ectoderm development)
- CLN3 (CLN3 lysosomal/endosomal transmembrane protein, battenin)
- DTL (denticleless E3 ubiquitin protein ligase adapter)
- PMM2 (phosphomannomutase 2)
- GALR1 (galanin receptor 1)
- EI24 (EI24 autophagy associated transmembrane protein)
- PTK2B (protein tyrosine kinase 2 beta)
- GATA1 (GATA binding protein 1)
- IGHM (immunoglobulin heavy constant mu)
- NR3C1 (nuclear receptor subfamily 3 group C member 1)
- GNPAT (glyceronephosphate O-acyltransferase)
- ALDOB (aldolase, fructose-bisphosphate B)
- HHLA1 (HHLA1 neighbor of OC90)
- SMC1A (structural maintenance of chromosomes 1A)
- LINC01565 (long independently transcribed non-coding RNA 1565)
- ARHGDIA (Rho GDP dissociation inhibitor alpha)
- TBX2 (T-box transcription factor 2)
- EID1 (EP300 interacting inhibitor of differentiation 1)
- TJAP1 (tight junction associated protein 1)
- ELF5 (E74 like ETS transcription factor 5)
- GPRASP3 (G protein-coupled receptor associated sorting protein family member 3)
- FUT1 (fucosyltransferase 1 (H blood group))
- ANKRD12 (ankyrin repeat domain 12)
- TRPM3 (transient receptor potential cation channel subfamily M member 3)
- NPM3 (nucleophosmin/nucleoplasmin 3)

Down-regulated or lower (70):
TIPARP, FNDC4, CLINT1, ARID5B, ZNF132, ADCY2, PPP1R14B, DSG2, EIF3M, GRN, CDH4, ERG28, AKR1C3, HNRNPL, CA12, ETF1, STAMBP, ARHGAP28, ACSBG1, CEP85, RPP38, FBXL12, CBFA2T2, ACKR4, CETN2,
SPAG7, GGA2, AKT1, IQCH, NUS1P3, C1D, CD6, CREBBP, C6orf62, CDKN2D, FLJ42627, RAP1GAP, CHRDL1, CCL11, PTGES, APC2, DCAF11, NOTCH1, LGI1, ADH5, RPA1, BATF, SOX11, RECK, MAPKAPK2,
DCK, NPEPL1, DHRS12, ATP1A1, GNB5, XBP1, COL4A1, CORIN, ABLIM1, BIRC2, ATP13A3, CCL18, AP3D1, DCAF8, ELAVL1, RREB1, KCTD5, ABCA5, NAXD, NFIB
